MEF2D_KD_GDS4759_339_mouse_E16 primary cortical neuron cultures
Mus musculus (genes given as human orthologs), Harmonizome dataset GEO Signatures of Differentially Expressed Genes for Gene Perturbations

Study: GDS4759
Link: http://www.ncbi.nlm.nih.gov/geo/query/acc.cgi?acc=GDS4759
Set type: gene perturbation
Association: gene-gene associations by differential expression of gene A following perturbation of gene B
Measurement: gene expression by microarray

Increased expression (248):
FCF1, S100A16, MEIOB, SLC35B1, OAZ1, NR0B2, COPZ1, PRDX5, ARMC8, PSMB6, MYBPH, TMEM50A, ATP5F1A, CDC45, CLDN5, RAMAC, TIMM8B, DMAC2, GCSH, DTX3, PGK1, SYT17, TUBB2B, LRRC58, PCM1,
TBCB, TACC2, HOXB6, B3GNT1, COL5A2, PCYT2, NDUFA8, LPCAT2, CST3, LMO1, BASP1, COX6B1, CBFB, RPL8, ZFHX4, ICAM5, OLFM1, CYSLTR2, SLC22A15, LAMTOR4, MCTS1, PNMA5, LMNB1, ALDOC, VBP1,
ASCL2, VWC2, SAE1, NDUFA13, UQCRC1, SH3BGRL3, LMTK3, DENND1B, GRM2, UBE2J1, PPP3CC, FTL, CCT5, TNFRSF14, PRL, DKK4, ATP6V1G2, UTP14A, MIA2, PGAM5, ASTN1, TMX2, NMNAT2, TOP1MT, PLA2G7,
SYT3, DMXL2, RAC3, SMIM23, VAT1, RPL38, KIN, HIGD2A, SERINC1, GAL, RPL4, SEC11C, RPS27A, PDXP, KRTCAP2, NAP1L3, TMA16, BTRC, JAGN1, SF3B4, RPL11, RASL10B, DNAJC24, MORF4L2, XRN2,
PPP6C, RCAN1, TRAPPC2, SAP30L, SS18, NPB, ELP5, LENG9, RPLP0, GRIP1, RPS12, RPL36AL, RPS29, RPS14, SMOX, FOXP4, PRXL2B, EEF1A2, GMPPB, AP1M1, RPS8, RPS26, DHRS13, WHRN, ZNF287,
RPL18, COP1, CHRNA5, UBE2E1, KCNH5, PREPL, RPS19, TUBB2A, PSMB2, ACAT2, MKRN2, SLC35D4, PRMT5, PNO1, AASDHPPT, CLCF1, UNC119B, UBE2I, GPR158, TAGLN3, GTF3A, ISCU, GPR161, ATP5MC3, ATP6AP1,
ITM2C, YWHAH, ELMOD1, ACO2, HEYL, PRICKLE2, CHST6, PFKM, MUL1, APOE, MANF, GPX4, DNM1L, TUSC3, TMA7, SMDT1, ATP6V0C, MID1IP1, RAB3A, RPL18A, RTN1, SYT6, CLMN, DAPP1, TALDO1,
HPRT1, UQCR11, ARHGAP12, HARS1, ETV6, TGM5, TRAPPC2L, ARNT, ZNF703, PDSS1, SMARCB1, CHD6, PPIA, KRTAP1-3, EIF3G, ARRDC2, SH3GL3, NDUFV3, MIMS2, FKBP1B, DSTN, MBTPS2, CALY, ZNRF2, PDHA1,
TSPAN13, NEO1, RPL10A, TMEM160, SLC7A1, FAM199X, ATP5PD, RFX4, PUS7, POMK, CCT6A, ATG4D, TDRP, TUBB, MRPS6, VCP, PRKCA, GRM3, ATF5, GLI3, NEGR1, MRPL10, NNAT, LYPLA1, HSD17B7,
ACSBG1, FTO, HSBP1, HPGD, COBL, PRPF6, PRKAG3, WDR37, GABRB1, SCOC, RPL15, ERP44, COXFA4, HES7, SOX2, C1QTNF12, TMEM14A, NKX2-6, IGSF21, ASCC1, PAX1, PLEK, NCKAP1

Decreased expression (230):
MDK KIAA0513 CISD3 LRP1B SPAM1 H3C7 RPS18 COG7 DPPA5 GLMN ALAS2 DHRS11 DMTN LIM2 FYB1 OLFML2A OSR2 ARFRP1 COL26A1 TFAP2E AADAC MYNN AGTR2 CD163 RPS6KA4
TPSG1 EML3 NMUR2 SLCO6A1 BCLAF1 TICAM1 CELA2A ALLC ITGAM ENOX2 XDH SCLY SRPX2 CENPO SEC24C EFNA4 SOCS6 TACSTD2 UPK1B SEC22A LEAP2 CTRL TREH BCL9L KLF7
KERA KRI1 H2AJ MRPL49 NXNL2 SERPINA6 NFE2 CALML5 CCNE2 PDS5A TNNC2 SCARF1 SCN1A TXLNB TLR1 BIRC3 PYGO1 MEPE FGG HSPB9 ADAMTSL4 SERPING1 TET3 PIWIL1 CTRB2
RAI2 TLK1 IFI30 MAEA IL6 CCNF ALG3 CPN2 CRABP2 ACTRT2 SELENOO SMYD5 WDHD1 TBXT TNFRSF13B KRT27 ESRP1 VEPH1 ZNF217 STYXL1 PLD1 MARCHF3 POFUT3 APC2 CNN1
C1QTNF3 ADCY4 SERPINB1 RFTN2 CDC37 NCBP2 RTF2 MRM2 CDK5RAP3 RAB20 STMND1 CDH1 MEX3D DICER1 KRT26 BHMT TEK PASK PDE6H GRAMD1B KPNA2 NBAS CRH RAB34 MORN3
CPNE9 ZNF750 ANKZF1 LKAAEAR1 BCS1L HBZ MAEL CYP1A2 PDE7B API5 GSTM1 ULBP1 TCEA1 OR10A4 HEY2 ZFYVE1 CSGALNACT2 OCA2 NGRN TENT5C ROBO4 TYW2 AGMO CLINT1 MSI1
FABP3 GNAT1 ECSCR ARMC3 GNAQ P2RY6 FJX1 VAMP8 FAH GPR137B THOC1 TCL1A TEKT4 RNASE1 PPP1R14A CASP1 WNT2B TXK ADAM32 ARHGAP28 EGFLAM E2F3 GCHFR MARVELD2 IQSEC2
TMT1B PLG SLC25A41 TMPRSS13 SYNGR4 GCM2 TUFT1 ADRB2 OLFML1 AMBP KCNK5 METTL2A UBE2U GIMAP7 SURF6 LYPLA2 KIRREL3 ATXN1 DNAJC19 ABCC2 ICAM2 C5 PPP1R37 MXRA8 XKR5
PGC MBD3L1 TTC32 HCCS GLE1 CAPN5 UIMC1 ADAMTS19 ABL1 NINJ2 GTF2A2 SLAMF8 PHOX2A PON1 KRT20 CYB5A RB1CC1 TDRD5 TNFSF4 DCUN1D1 ADRA2A GADL1 UBQLN3 CTXN3 CLDN2
MRGPRX2 CENPI ITPKA TNFRSF18 ANXA3
